NFE2L2 KO MOUSE GSE18344 CREEDSID GENE 959 UP
Mus musculus (genes given as human orthologs), ChEA3 benchmark signatures

Content: genes that go up after a single transcription factor is knocked out, knocked down or overexpressed (GEO study)

Genes (135):
ACOXL, ACSM3, ADGRD1, ADGRG3, AMHR2, ANGPTL1, ANKRD33B, ARSJ, ASPG, ATP6V1B1, B3GNT3, BAIAP2L1, BPIFA1, BPIFA2, BPIFB1, BTG2, C1QTNF2, C1QTNF3, CALCR, CAP1, CASS4, CCAR2, CCL17, CCN5, CCNB1IP1,
CD274, CDHR1, CFAP184, CHD4, CIART, CIDEA, CIITA, CLDN8, CLYBL, CNMD, COL10A1, COL1A1, COMP, CORIN, CPT1B, CSF2RB, CST8, CYBRD1, CYP1A1, CYTL1, DBP, DCAF17, DHCR24, EFHD1, ELN,
ELOVL3, FZD6, GAN, GBP6, GBP7, GDPGP1, GLYCAM1, GOLM2, GPR34, GSN, GVINP1, H2BP2, HMCN1, HPX, HTRA4, IER5, IFI44, IFIT1, IL22RA2, IRGM, ITGA6, JAG1, KCNE3, LGR6, LTF,
LZTS3, METAP1D, MIR17HG, MLANA, MRC2, MUC5B, MYBPC3, MYRIP, NCKAP5, NDRG4, NEURL3, NLRC5, NOS3, NOTUM, NPPA, NPY, NR1D1, NRCAM, NWD1, OTOP1, P2RX5, PADI4, PAQR6, PGLYRP1, PLCXD3,
PLIN5, PLN, PSMC3IP, PTGIR, RASAL3, RBM38, RBM45, REG3G, RNU7-1, RSPH1, RSPH14, RTP3, SCGB3A1, SLC15A2, SLC22A3, SLC2A10, SLC47A1, ST6GALNAC1, ST6GALNAC2, STAT2, TBX21, TEKT2, TEX11, TFG, TLR1,
TNC, TREML4, TRUB2, TSPAN18, TUBB1, TUBB4A, UCP1, WIF1, XAF1, XXYLT1
